# RTCB

Organism: Homo sapiens
Source: Harmonizome dataset CM4AI KOLF21J CRISPRi Gene Perturbation Atlas
Set type: gene perturbation
Association: gene-gene perturbation associations by differential expression of gene A following perturbation of gene B
Measurement: gene expression by RNA-seq

RNA 2',3'-cyclic phosphate and 5'-OH ligase.  (NCBI Entrez Gene Database, 51493)

Increased expression (240):
P2RY2, HGD, HES7, CSH1, ARHGAP36, FETUB, LRG1, FLI1, CA6, PCDH8, SLC28A3, TNNI1, RAX, NTRK1, SLC6A19, CD7, MYBPHL, CDH5, USP26, ZNF492, SCG2, MUC6, UGT1A8, CHL1, SLC44A4,
ABCA6, SPAG8, SLC10A6, EPHB3, DNAH2, DDX53, RNASEL, CYP17A1, TWIST1, FCGR3B, NMUR1, KCNU1, NAA11, CRYGN, PTK6, KRT78, B3GNT8, SLC37A2, GALR3, ASGR2, AIPL1, DNAAF2, AMPD1, GUCA1C, CATSPERH,
OPRM1, ACER1, RHCG, FMO2, PLCZ1, SLC2A5, MYZAP, LMNTD1, MYL10, ZNF441, SULT1B1, CARS1, SPATA31G1, C1orf232, LOC124903372, H4C14, SEPTIN12, MAJIN, ERFE, MARCHF10, CCN6, H3-5, MAGIX, C15orf62, AWAT1,
ZIC4, ANXA10, MAG, DAO, CLDN5, CCDC17, TUBA3D, ACOT6, OR2A5, RNF113B, ZNF257, PARVG, DYNAP, GDF7, TIMD4, C9, UTS2, PGLYRP1, S100G, FOXI2, RASAL3, DDX43, SPINT4, FOXP2, CAMK2B,
GOLGA6C, WFDC8, SLC6A17, LAIR1, C16orf78, CLEC4D, ODF1, DRD5, LRRIQ3, S100A14, PCDHGB1, PCDHGB2, CCDC152, GAB3, DYDC1, LCT, CDC20B, CSTA, GSTT2B, PCDHGA7, NUPR1, WNT7B, SLA, CITED1, CCNA1,
C22orf31, TEX29, TEX26, SLC17A7, ZNF831, OR52N4, LYPD5, PLCD4, TMEM132E, PCDHA13, ART1, CD200R1, GDPD4, DMRT1, CA5A, DAW1, NID2, EIF4E1B, IER5L, LPO, PAG1, STOML3, TNMD, TMPRSS12, PTGDR,
TBC1D26, SHOX, GPR17, ALLC, VWC2L, HTR4, GP1BA, TMEM86A, COL22A1, C17orf100, EFCC1, DNAJC28, GPBAR1, TAS2R46, AIFM1, RBM20, PMM1, NPY5R, VARS2, SKIL, SARS1, GPX1, LRRC36, GPR68, FAM43B,
FUZ, RGS8, TENM2, STK24, B3GALT2, DUSP12, KLHDC8B, LIPT2-AS1, CACNA2D4, ECEL1, SMIM22, LIPI, UBR1, SDHA, XPO4, SERHL2, CASP2, DIS3, PSAT1, ZNF615, MRPL45, LPIN1, RNF185, ARHGAP23, PRRG3,
SRFBP1, ELL, ATP5PD, GATAD2A, LIFR, ZBED4, DCTN2, ZNF536, TRIR, PPM1N, ACSS3, CWC25, MTA3, RRAGC, CHAC1, SNURF, FBXO27, MAP2, SMARCC1, GNAI1, SMG9, UBLCP1, BOD1, TM9SF2, ME1,
PPRC1, PCK2, MAP3K1, TUT4, NR3C2, ITSN1, FBXO45, CXXC5, KIAA1958, FBXL17, EPS15, OS9, SBF2, FAS, TBC1D9

Decreased expression (116):
- DPY19L1 (dpy-19 like C-mannosyltransferase 1)
- DDX56 (DEAD-box helicase 56)
- SLC13A4 (solute carrier family 13 member 4)
- PPIL6 (peptidylprolyl isomerase like 6)
- AKAP6 (A-kinase anchoring protein 6)
- HTATSF1 (HIV-1 Tat specific factor 1)
- MBLAC2 (metallo-beta-lactamase domain containing 2)
- UCP2 (uncoupling protein 2)
- SCML1 (Scm polycomb group protein like 1)
- PTAFR (platelet activating factor receptor)
- CAPN11 (calpain 11)
- ADAM12 (ADAM metallopeptidase domain 12)
- ABCC4 (ATP binding cassette subfamily C member 4 (PEL blood group))
- GEMIN7 (gem nuclear organelle associated protein 7)
- PSMA8 (proteasome 20S subunit alpha 8)
- KCNK15 (potassium two pore domain channel subfamily K member 15)
- CLPSL1 (colipase like 1)
- SCARA5 (scavenger receptor class A member 5)
- DNAH6 (dynein axonemal heavy chain 6)
- NLRP7 (NLR family pyrin domain containing 7)
- PHYHIPL (phytanoyl-CoA 2-hydroxylase interacting protein like)
- SYCE3 (synaptonemal complex central element protein 3)
- TMEM171 (transmembrane protein 171)
- TGFB3 (transforming growth factor beta 3)
- KIAA1755 (KIAA1755)
- CNTN2 (contactin 2)
- TMEM176A (transmembrane protein 176A)
- GRM2 (glutamate metabotropic receptor 2)
- MFAP4 (microfibril associated protein 4)
- POTEJ (POTE ankyrin domain family member J)
- ERVV-2 (endogenous retrovirus group V member 2, envelope)
- CRX (cone-rod homeobox)
- C9orf43 (chromosome 9 open reading frame 43)
- KLK8 (kallikrein related peptidase 8)
- LRRC19 (leucine rich repeat containing 19)
- PCDHAC1 (protocadherin alpha subfamily C, 1)
- PCSK2 (proprotein convertase subtilisin/kexin type 2)
- HJV (hemojuvelin BMP co-receptor)
- ATP5MGL (ATP synthase membrane subunit g like)
- CFAP299 (cilia and flagella associated protein 299)
- GHRHR (growth hormone releasing hormone receptor)
- HSPB2 (heat shock protein family B (small) member 2)
- KCNG2 (potassium voltage-gated channel modifier subfamily G member 2)
- KLB (klotho beta)
- TAS2R31 (taste 2 receptor member 31)
- BAIAP3 (BAI1 associated protein 3)
- CCDC92 (coiled-coil domain containing 92)
- PIH1D2 (PIH1 domain containing 2)
- PDE1B (phosphodiesterase 1B)
- GAMT (guanidinoacetate N-methyltransferase)
- POM121C (POM121 transmembrane nucleoporin C)
- PLXND1 (plexin D1)
- SELENBP1 (selenium binding protein 1)
- SMG1 (SMG1 nonsense mediated mRNA decay associated PI3K related kinase)
- SPR (sepiapterin reductase)
- RBIS (ribosomal biogenesis factor)
- MOSPD2 (motile sperm domain containing 2)
- MEI4 (meiotic double-stranded break formation protein 4)
- RECQL (RecQ like helicase)
- DDX60L (DExD/H-box 60 like)
- MLLT10 (MLLT10 histone lysine methyltransferase DOT1L cofactor)
- GNAO1 (G protein subunit alpha o1)
- CALM1 (calmodulin 1)
- FPGT (fucose-1-phosphate guanylyltransferase)
- ASB2 (ankyrin repeat and SOCS box containing 2)
- ELMO3 (engulfment and cell motility 3)
- ERVK3-1 (endogenous retrovirus group K3 member 1)
- RASA2 (RAS p21 protein activator 2)
- PTPN2 (protein tyrosine phosphatase non-receptor type 2)
- PHLDB3 (pleckstrin homology like domain family B member 3)
- AMT (aminomethyltransferase)
- KRABD4 (KRAB domain containing 4)
- ZNF568 (zinc finger protein 568)
- FAM156A (family with sequence similarity 156 member A)
- CASTOR2 (cytosolic arginine sensor for mTORC1 subunit 2)
- LDB2 (LIM domain binding 2)
- LRP2BP (LRP2 binding protein)
- RAD23B (RAD23 nucleotide excision repair protein B)
- TSLIG3B (tRNA splicing ligase complex subunit 3B)
- FBXO31 (F-box protein 31)
- LSM3 (LSM3 homolog, U6 small nuclear RNA and mRNA degradation associated)
- WWC1 (WW and C2 domain containing 1)
- CEP192 (centrosomal protein 192)
- LIN7B (lin-7 cell polarity scaffold B)
- SLC29A1 (solute carrier family 29 member 1 (Augustine blood group))
- DDX6 (DEAD-box helicase 6)
- ITGA6 (integrin subunit alpha 6)
- TP53 (tumor protein p53)
- ARHGEF6 (Rac/Cdc42 guanine nucleotide exchange factor 6)
- WNT9A (Wnt family member 9A)
- GIPR (gastric inhibitory polypeptide receptor)
- BNIPL (BCL2 interacting protein like)
- GHRL (ghrelin and obestatin prepropeptide)
- ARLN (allregulin)
- CD1D (CD1d molecule)
- CFLAR (CASP8 and FADD like apoptosis regulator)
- FMNL2 (formin like 2)
- PDGFRB (platelet derived growth factor receptor beta)
- RGS14 (regulator of G protein signaling 14)
- SPATA6L (spermatogenesis associated 6 like)
- MICB (MHC class I polypeptide-related sequence B)
- RCOR1 (REST corepressor 1)
- CDC27 (cell division cycle 27)
- GLIPR1L1 (GLIPR1 like 1)
- ERLIN1 (ER lipid raft associated 1)
- GABPB2 (GA binding protein transcription factor subunit beta 2)
- NT5C2 (5'-nucleotidase, cytosolic II)
- SALL3 (spalt like transcription factor 3)
- POLR2I (RNA polymerase II subunit I)
- PABPC1 (poly(A) binding protein cytoplasmic 1)
- CORO1B (coronin 1B)
- USP1 (ubiquitin specific peptidase 1)
- PLCG2 (phospholipase C gamma 2)
- PNMA3 (PNMA family member 3)
- USP48 (ubiquitin specific peptidase 48)
- VPS13B (vacuolar protein sorting 13 homolog B)
